P2RY8
Homo sapiens, Harmonizome dataset LINCS L1000 CMAP CRISPR Knockout Consensus Signatures

purinergic receptor P2Y, G-protein coupled, 8. The protein encoded by this gene belongs to the family of G-protein coupled receptors, that are preferentially activated by adenosine and uridine nucleotides. This gene is moderately expressed in undifferentiated HL60 cells, and is located on both chromosomes X and Y. [provided by RefSeq, Jul 2008] (NCBI Entrez Gene Database, 286530)

Link: https://ncbi.nlm.nih.gov/gene/286530
Set type: gene perturbation
Association: gene-gene associations by differential expression of gene A following perturbation of gene B
Measurement: gene expression by L1000 assay

Increased expression (250):
RB1, MEF2C, TFPI2, SRPX, SORBS1, STK10, PROM1, MMP7, VNN1, SYNM, GNAS, EIF5A, DES, SFRP1, FHL1, APOD, PTCH1, ECM1, LAMB1, ISG20, A2M, JCHAIN, XIC, POU2AF1, TNIK,
LCN2, NIBAN1, EEF1A2, CNN1, ALDH1A3, CAMK2N1, ETFB, OGA, SRC, LGALS1, SERPINA3, CHRDL1, CASP10, IL13RA2, HDAC9, PRKACB, ADGRG6, TSPAN7, SPOCK1, NAV2, SCUBE2, LPAR6, MOXD1, ACTG2, DMTF1,
REEP1, AKAP12, ELK3, AMIGO2, PDLIM3, SPINK2, TSC22D3, MZB1, GNG11, PCDH9, WFDC1, GAD1, WIF1, KIF2C, TSC22D1, LMOD1, ITM2A, GPM6A, FABP4, DIPK1A, HLA-B, AREG, MX1, GYPC, PKD2,
PTPRCAP, PDE4B, LRP4, NRN1, IGSF3, BCHE, ZMYND8, MAL, MRTFB, CYBA, KANK1, ISG15, HERC5, RANBP2, LUM, ZEB1, CALD1, BLNK, FCMR, CEACAM7, H2AC6, PPP1R1A, RAI14, CCL5, FAM30A,
CEACAM1, MLLT11, CTBP2, UBB, TICAM1, CRYAB, HERC6, MYH11, SEMA3C, IKBKE, ACKR1, DNAJC12, FOSB, HMGA1, CD96, IL2RG, SNCA, TPD52, MGP, PRAME, CLDN4, IL6ST, AP1S2, TGFB1I1, SELE,
IFRD1, ABCF1, INTS6, MYH10, OPHN1, TENT5C, RGS2, PHF11, TPM2, ATP1A2, GNG12, CD36, GIMAP4, SERPINE2, C1orf115, CD38, SMARCA1, GPM6B, IFIT1, PLIN3, UPF3B, JAM2, FTH1, FKBP11, SEPTIN6,
TNPO1, ZDHHC14, CCP110, DDIT3, PDZRN3, ZC3H13, RCAN1, ITIH5, SAT1, IGF2BP3, PDE8B, TSPAN13, PIK3R1, SCD5, PRSS21, NT5E, YPEL5, GOLGA8A, IGLL1, PTGIS, SCRG1, ZBTB35, PDCD4, NOL8, CITED1,
CDCP1, CMPK1, MAOA, KCNMB1, FBXO28, ATF3, ALDH1A1, OAZ1, PTBP2, NELFCD, SCGB2A2, SOX10, LHFPL6, ZMAT3, ZNF185, PDZK1IP1, HTATIP2, ARHGEF18, GSTM3, NVL, RCBTB1, ORC6, PIEZO1, SMC6, KIAA0753,
PDGFRA, ADM, CD2AP, DDB2, PPM1B, ABCG2, LYVE1, SERPINB6, OGN, TFAP2C, VIM, ADA, REG1A, VPS45, HSPH1, CHAC1, DMD, GPRC5B, DDX42, EHD3, MAP1B, MMRN1, PRG2, BBX, MKI67,
MIA, ZNF84, KYNU, GJA1, FUBP1, KRT15, RGS1, RHBDF2, SSR4, PCP4, COL15A1, DSP, DHRS3, RAP1A, ZGPAT, ATF4, ECPAS, SRGN, ITPKB, AOC3, ATP9A, IGF2BP2, DBN1, RBM26, ANP32B

Decreased expression (250):
HMGCS1, TLCD3A, SELENOP, PAK1, MNAT1, DHRS2, CYP4B1, BCAT2, TMEM176B, DHCR24, CHI3L1, AUTS2, PRDX2, IMPA2, LGR5, ALDH2, TNFAIP6, KCNJ15, GAB2, HNMT, RELB, VCAM1, MYCL, CAVIN3, TSPAN8,
GALNT1, GCA, EPHX1, TMEM176A, MSLN, OLFML2B, CPVL, AKR1C2, TSPYL5, ANPEP, FGL2, TAGLN, FOLR1, CLEC7A, ALCAM, TNNT1, RTN2, GATM, CYB5A, SH3BP4, WFDC2, MPZL2, ALPL, COXFA4L2, SELENBP1,
GSTA1, BEX3, MDFIC, CP, NUSAP1, RNASE1, GCH1, SQLE, NEO1, ALDH3A2, THAP12, PKM, ADIRF, MICAL2, GAS6, SLC19A2, IDI1, SFTPB, F13A1, HMGN3, MMP2, RPS4Y1, LPAR1, RAPGEF5, GCK,
CYCS, TOX, MNDA, AKR1C1, GPX2, TMPRSS4, FMO3, H2AX, KRAS, ASS1, TCTA, CLEC4A, TPPP3, DAPK1, LRRC17, KDM5D, CDH11, FRY, ID4, TPM4, RAB32, CA2, HSD17B11, EGLN3, TPBG,
OTULINL, SMAD7, ENPP2, CNTNAP2, SLCO4C1, SLC38A6, GAREM1, EXT1, AAMDC, THY1, SMCO4, PON3, SERPINH1, CACNA2D2, NTS, UCP2, ZNF22, PTER, AQP3, INHBA, TLR1, CSRP3, ALG8, IL1R1, COL11A1,
CDH6, UVRAG, PTGER4, MSMO1, SUPV3L1, TGFBI, CFH, KCNJ2, CLDN10, F2RL1, FCGR2A, FGG, GLIPR1, DHCR7, ANXA3, KCTD14, SIX1, FADS1, OBSL1, SLC6A3, SDC2, PBK, NOTCH3, MS4A3, CRIP1,
BGN, HP, CADM1, CLNS1A, BLTP2, CHP1, SLPI, CLIC5, MGAT2, RNF19B, TMEM70, COMP, IARS2, SC5D, MS4A6A, SERPING1, ENC1, SPTSSA, IGSF6, PXDN, PPM1H, HOMER3, SLC17A3, AFG3L2, LAPTM4B,
CPPED1, FADD, TMT1A, NECTIN3, TMEM267, NCF2, NINJ2, POSTN, HSD17B7, KCNE4, S100A9, EREG, S100A12, DCK, CAMK1, MGAM, MRPL48, MRPS30, P2RY13, SKP2, CDKN1B, ECHDC3, ALDH3A1, TMSB15A, CEBPA,
CNN3, PLCE1, STXBP6, S100A2, AVIL, ID1, FPR1, PCDH17, NIT1, FUT8, ALOX5, PTPRG, TLR4, TNFAIP2, KLF13, CD9, AGAP1, PDGFD, CST1, CD1A, SLC2A10, WWC2, PARM1, BMP2, INSR,
SNTB1, ARHGAP22, ZBED2, PELI2, MUC5B, CBLC, TM6SF1, GLUL, BPNT2, MRPS28, PLBD1, DLAT, BCL6, ABCB6, GPR37, SGPP1, PKP2, CALB1, PSMB5, CTNND1, PCSK6, MMP13, CALR, NREP, SYNDIG1
